# BRD-K05153001_-666_A375_6.0_h_10.0_um

Organism: Homo sapiens
Source: Harmonizome dataset LINCS L1000 CMAP Signatures of Differentially Expressed Genes for Small Molecules
Set type: small molecule perturbation
Association: gene-small molecule associations by differential expression of gene following small molecule perturbation
Measurement: gene expression by L1000 assay

Increased expression (102):
NFIL3, DUSP5, NUPR1, NDRG1, ETS1, TSC22D3, NEAT1, NIBAN1, CHAC1, P4HA1, NTRK2, DUSP1, BNIP3, SAT1, PMAIP1, OGT, ATF3, GTPBP2, GBE1, HSPA6, CHI3L2, NRN1, CTH, XBP1, G0S2,
ME1, SPRY1, STC1, INHBA, S100P, FRY, MICAL2, JUN, TFAP2A, AK4, NR4A1, MAFF, FTH1, HBEGF, PMP22, HILPDA, RLF, NAMPT, RRAGD, CSGALNACT2, EGR1, BNIP3L, CTSK, PPP1R15A, DLK1,
KLF4, ISG20, ZFP36, PDGFA, ATF4, DDIT3, KDM3A, CHI3L1, GADD45B, FHL2, SLC7A11, ASNS, LGALS8, HERPUD1, PFKP, SERTAD2, CEBPG, HK2, DNAJB9, CD55, CFH, ISLR, DDIT4, PCK2, BTG2,
GLUL, MCL1, CHIC2, KLF6, 1060P11.3, RIOK3, ADM, HMOX1, STC2, VLDLR, VEGFA, RNMT, PTP4A1, SLC2A3, LARP6, PGK1, CDKN1A, BTG1, ARHGEF2, TNFAIP3, PLAGL1, HOXB2, TRIB1, IFI27, IGFBP3,
WSB1, TRIB3

Decreased expression (39):
- PBX1 (PBX homeobox 1)
- CYP1B1 (cytochrome P450 family 1 subfamily B member 1)
- KIF20A (kinesin family member 20A)
- TECR (trans-2,3-enoyl-CoA reductase)
- TOP2A (DNA topoisomerase II alpha)
- ADGRG6 (adhesion G protein-coupled receptor G6)
- B3GNT1
- ENC1 (ectodermal-neural cortex 1)
- TCN1 (transcobalamin 1)
- ICMT (isoprenylcysteine carboxyl methyltransferase)
- KIF18B (kinesin family member 18B)
- RNF128 (ring finger protein 128)
- TGFB1 (transforming growth factor beta 1)
- DLGAP5 (DLG associated protein 5)
- KIF11 (kinesin family member 11)
- HSPB1 (heat shock protein family B (small) member 1)
- PLK1 (polo like kinase 1)
- ANPEP (alanyl aminopeptidase, membrane)
- CRYBG1 (crystallin beta-gamma domain containing 1)
- JADE2 (jade family PHD finger 2)
- GTSE1 (G2 and S-phase expressed 1)
- CCNF (cyclin F)
- CCNA2 (cyclin A2)
- ECM1 (extracellular matrix protein 1)
- SCG2 (secretogranin II)
- CENPA (centromere protein A)
- CCND1 (cyclin D1)
- AURKA (aurora kinase A)
- PSRC1 (proline and serine rich coiled-coil 1)
- H2BC5 (H2B clustered histone 5)
- CXCL12 (C-X-C motif chemokine ligand 12)
- NFATC3 (nuclear factor of activated T cells 3)
- MARCKS (myristoylated alanine rich protein kinase C substrate)
- CA12 (carbonic anhydrase 12)
- ABAT (4-aminobutyrate aminotransferase)
- PODXL (podocalyxin like)
- TGFBR2 (transforming growth factor beta receptor 2)
- CKAP2 (cytoskeleton associated protein 2)
- NRP1 (neuropilin 1)
